Gene set: BRD-K74680333
Species: Homo sapiens
Database: Harmonizome dataset LINCS L1000 CMAP Chemical Perturbation Consensus Signatures
Set type: small molecule perturbation
Association: gene-small molecule associations by differential expression of gene following small molecule perturbation
Measurement: gene expression by L1000 assay

Increased expression (162):
RHO, MRPS18B, EIF2B2, ZFHX3, C1QBP, SLC26A2, SPARC, SCAF11, FKBP5, SLC6A15, CPN1, MCAM, USP13, NPR3, SAMD4B, NOTCH4, ISOC2, CSNK2B, ASAP1, PDCD5, SEC23A, SRP72, UCHL5, YIPF5, UBE2D2,
HYAL1, ZKSCAN1, CWF19L1, NUP160, RHOB, SERPINA6, MOCS3, NDUFB6, PCMTD2, ATP5MC3, JUN, EDN1, TSC22D2, SUCLG2, PACS1, RIOX2, SIGMAR1, USP14, GGH, PPP1CB, PDE6A, NELFCD, RGS10, GINS4, NTM,
FASN, CAAP1, DOC2B, TRAM2, MBD2, MRPL39, F2R, CALD1, MRPS18A, SCFD1, METAP2, CLDN17, IRF8, AP1S1, RBM3, CSNK1G1, CD2AP, PPP5C, FUT7, EIF5A, COL4A2, POSTN, LPP, CLCN2, NOLC1,
CALR, ANXA5, ILF2, GART, SSR3, C10orf95, CAND1, CRHBP, KLHDC3, STARD8, KLF4, ZBTB35, ATR, ALPP, CHRM5, CAPZB, TBXAS1, CCT2, TGIF2, CSDE1, PDAP1, STAT2, PALLD, DDX51, NABP2,
MRPL22, MRPS15, CCNH, TPRKB, OSTF1, CYCS, PLD2, RPP14, OGFOD1, PKLR, SEZ6L2, CFAP298, MYCBP, CFAP20, HPS5, GNG5, FAIM, ABT1, CNPY2, SLC17A9, CBR1, PRELID3B, ZMAT3, PSMA5, OSBPL9,
MAGOH, FABP6, STAT3, CALHM2, UQCRC2, CAPRIN1, SHC1, ATP1B1, ITGA6, RBMS1, ERBB3, ATP5PB, TOMM22, PCDHB12, ZFAND3, GNAI3, DMAC2L, ATN1, DIS3, KLF6, PNOC, B3GNT3, SIGLEC9, MRPL16, SUGCT,
HELZ, OXA1L, DYNC1I2, TAF2, DPM1, FHL1, ERF, CBX2, PML, KDELR1, CR1, GNS

Decreased expression (210):
LPAR2, CCDC93, LGALS8, HPS4, CXCL2, SLC11A2, FAAH, ANKRD49, CD6, ALG6, PANX1, IGHMBP2, IL6, ZNF862, MAGI2, ZFP2, RALGAPB, ZC3H12A, ZNF84, PDGFRL, RELB, CAMP, LCN2, CRTC3, TFIP11,
PPP4R2, DIO3, ZNF468, CXCL1, LARP6, OFD1, LMF1, MAP2K5, CXCL3, CCL5, UBE2Z, CX3CL1, ANO10, SOD2, LTF, MTMR3, CEACAM8, ZNF45, BIN3, FBXO7, CILP, TCL1B, FASLG, IL18RAP, NOTCH2NLA,
SEMA5A, ZNF180, GOLGA1, MEGF6, CHMP7, AKAP8, SQSTM1, PDZRN4, TMEM254, DCLK1, ZNF253, ZNF764, BEGAIN, NGLY1, CASP9, PHF8, KLHL26, TRIM68, BIRC3, TENT4A, ZNF257, ELAPOR1, MDK, BDKRB1, WDR25,
GAD1, UBE3C, KIF4A, KLHL2, VLDLR, CLGN, ATP9B, SPECC1L, RHBDD3, TOP2B, MTMR10, RABGAP1L, ACADSB, SLC48A1, ZNF254, ITK, HSD17B14, ZNF112, ZNF606, M6PR, VPS37C, UBA1, ZNF506, NFRKB, GZMK,
ADGRG3, DROSHA, TMEM127, VPS16, ZNF813, ATP13A1, PGLYRP1, PARP12, AGO1, ACOX3, CD247, TRIM36, PRKAA2, ARFGAP2, CEP164, NBEA, TYK2, YARS1, CDCP1, RUNX1, HBB, IL1RAPL1, BANP, AKAP10, FOSL2,
TCN1, FOXJ3, EI24, PKNOX1, PFKFB3, CCPG1, CORO7, SIK3, RALGPS1, PPP3CC, BTC, SLC26A4, MPP3, GFPT2, ADNP2, POMZP3, TSR2, IP6K1, QSOX1, TUBG2, RRN3, HHAT, CCDC7, STAT4, SETMAR,
CCDC121, PF4, ZFX, TRAF2, SIRT1, RAB8A, ZNF117, ZBTB17, PYHIN1, TRPC1, DDRGK1, SYNE1, NACA4P, CXCL5, TFF3, BRINP2, RBM41, IFT122, ZNF43, PHOX2A, ILF3, ZNF107, MINDY1, SAMM50, ADARB1,
GEMIN8, MFN2, LINC01565, UBA7, TRANK1, PLA2G6, AGA, GPRC5B, MOCOS, BCL3, PSEN1, MAN1C1, CDK5RAP3, SEC31B, GCNT2, CCL15, UBP1, RPH3AL, DCTN5, TTI2, ZNF785, NBAS, NID2, BTG2-DT, TPSAB1,
XBP1, TRIM24, PITPNB, TNFAIP3, DLG3, SELPLG, TLR3, MRTFB, PCSK7, CNOT4
